# BRD-K20755323_-666_A673_6.0_h_40.0_um

Organism: Homo sapiens
Source: Harmonizome dataset LINCS L1000 CMAP Signatures of Differentially Expressed Genes for Small Molecules
Set type: small molecule perturbation
Association: gene-small molecule associations by differential expression of gene following small molecule perturbation
Measurement: gene expression by L1000 assay

Increased expression (123):
1060P11.3 AARS1 ADD3 ADM AKR1B10 AKR1C1 AKR1C2 AKR1C3 ALDH6A1 ARF4 ARHGEF2 ASNS ATF3 ATF4 ATF5 BET1 BHLHE40 C1S C6orf62 CANX CCND2 CDK2AP2 CEBPB CREB3L2 CRELD2
CTH CXCL14 CXCL8 DAB2 DDIT3 DDIT4 DNAJB2 DNAJB9 DNAJC10 DSP EGF EGFR EGR1 EHF FKBP11 FOSL1 FTH1 GABARAPL1 GADD45A GCLM GDF15 GULP1 GUSBP11 HBEGF HERPUD1
HMOX1 HSP90B1 HSPA13 HSPA1A HSPA5 HSPA6 HYOU1 IARS1 IFRD1 IGHD IGKC IGKV1-5 IGKV4-1 IGL IGLJ3 IL6ST INHBE ISG20 JCHAIN JUN KDELR3 LUM MAGT1 MANF MBNL2
MME MYOF NEAT1 NIBAN1 NQO1 NUCB2 NUPR1 OGT PCK2 PDIA3 PDIA4 PERP PPIB PPP1R15A PSAT1 S100P SAT1 SDF2L1 SEC24D SEL1L SEL1L3 SERP1 SIK1 SLC33A1 SLC3A2
SLC75A1 SLC7A11 SLC7A8 SQSTM1 SRPRB STAT1 STC2 TBX3 TCIM TMEM41B TRIB3 TSC22D3 TXNRD1 UFM1 UGDH WARS1 WFS1 WIF1 WIPI1 XBP1 XIST XPNPEP1 XPOT

Decreased expression (50):
- ARHGDIB (Rho GDP dissociation inhibitor beta)
- INA (internexin neuronal intermediate filament protein alpha)
- RCAN2 (regulator of calcineurin 2)
- XYLT1 (xylosyltransferase 1)
- HMGN3 (high mobility group nucleosomal binding domain 3)
- MYCN (MYCN proto-oncogene, bHLH transcription factor)
- RPS4Y1 (ribosomal protein S4 Y-linked 1)
- CAST (calpastatin)
- CCNE2 (cyclin E2)
- ST6GAL1 (ST6 beta-galactoside alpha-2,6-sialyltransferase 1)
- DPYSL3 (dihydropyrimidinase like 3)
- DPYSL2 (dihydropyrimidinase like 2)
- SRC (SRC proto-oncogene, non-receptor tyrosine kinase)
- AKR7A2 (aldo-keto reductase family 7 member A2)
- DDX3Y (DEAD-box helicase 3 Y-linked)
- PSRC1 (proline and serine rich coiled-coil 1)
- HES1 (hes family bHLH transcription factor 1)
- APOD (apolipoprotein D)
- PWP1 (PWP1 homolog, endonuclein)
- FABP5 (fatty acid binding protein 5)
- TCF7L2 (transcription factor 7 like 2)
- EFEMP1 (EGF-like fibulin extracellular matrix protein 1)
- KIF20A (kinesin family member 20A)
- MTSS1 (MTSS I-BAR domain containing 1)
- ACTA2 (actin alpha 2, smooth muscle)
- CAPZB (capping actin protein of muscle Z-line subunit beta)
- KPNA2 (karyopherin subunit alpha 2)
- ASCL1 (achaete-scute family bHLH transcription factor 1)
- NDN (necdin, MAGE family member)
- PPP2R5E (protein phosphatase 2 regulatory subunit B'epsilon)
- SOX11 (SRY-box transcription factor 11)
- INSM1 (INSM transcriptional repressor 1)
- S100A8 (S100 calcium binding protein A8)
- FAR2 (fatty acyl-CoA reductase 2)
- PLK1 (polo like kinase 1)
- CCNF (cyclin F)
- INHBB (inhibin subunit beta B)
- PPP2R3C (protein phosphatase 2 regulatory subunit B''gamma)
- PRDX2 (peroxiredoxin 2)
- ACTG2 (actin gamma 2, smooth muscle)
- NFIB (nuclear factor I B)
- PBX3 (PBX homeobox 3)
- DLGAP5 (DLG associated protein 5)
- TCF4 (transcription factor 4)
- PIMREG (PICALM interacting mitotic regulator)
- TMSB15A (thymosin beta 15A)
- PIK3C2B (phosphatidylinositol-4-phosphate 3-kinase catalytic subunit type 2 beta)
- TOX3 (TOX high mobility group box family member 3)
- BAZ1A (bromodomain adjacent to zinc finger domain 1A)
- TOP2A (DNA topoisomerase II alpha)
